Organism: Homo sapiens
Source: Harmonizome dataset CM4AI KOLF21J CRISPRi Gene Perturbation Atlas
Set type: gene perturbation
Association: gene-gene perturbation associations by differential expression of gene A following perturbation of gene B
Measurement: gene expression by RNA-seq

Increased expression (206):
PLVAP, PRICKLE4, TNFRSF6B, MUC6, DCAF4L1, PRSS41, HES3, TOMM20L, IL5RA, CD1D, CELF6, NDRG1, SRPX2, GJA3, TMPRSS11D, LY86, WDR87, GPR55, SERPINA10, OR10A4, TINCR, TMEM100, PRDM16, SULT6B1, SDK1,
HIC1, EVPL, TP53INP2, PCDHGA12, BTBD16, MMP28, TRPV6, UCP1, SLC22A13, HSD3B7, NEU4, MFAP4, SLC23A3, C11orf86, NRROS, PFKFB1, RAET1G, SPATA31G1, FKBP6, VN1R1, APOBEC3H, WDR64, MAGIX, ASIC3, ASIC4,
TIMD4, TLE7, TMEM275, CIMAP1A, GLYATL1B, IHO1, TEX13D, DNAAF6, H2AC1, WDR97, FLACC1, VCX3B, SBSN, GLIPR1L2, TLR6, ZNF575, DMBX1, C10orf67, CALCA, CLDN2, PTPRH, IZUMO4, TLR7, TLR8, S100B,
S100G, EXOC3L4, SLC12A3, KLRF1, SLAMF1, SH3TC2, MIP, KLF14, MEIG1, CHRNA6, CNPPD1, AMIGO1, GABRB1, CH25H, LGALS14, ZNF366, EFCC1, C1orf105, DYTN, SERPIND1, CAGE1, GPR150, RIN1, MC5R, SUN3,
CARD6, EPO, CERKL, MYH7B, CWH43, ANKRD20A1, TBX10, ARL13A, TEKT5, EVPLL, RSPH10B, CCDC27, SIGLEC15, PLET1, PATE4, ANKRD60, SLC6A20, CPSF4L, DPRX, BTNL8, SOSTDC1, AMER2, POTEF, CYP2W1, CCDC166,
SPDYE2B, IFNK, IRX5, TTC22, POF1B, EVI2A, PASD1, PDK4, CCDC177, EMP1, RAB7B, CHTF8, FOXP3, MZB1, ASCL5, MNX1, DCST2, DCST1, GPBAR1, CD80, GLT6D1, SERPINB3, PIK3R6, HPGDS, ITPKA,
DNAH6, ODAD3, CDC42EP2, SPATA45, TAF4, UNC13C, TSC22D2, ZNF112, TCL1A, PTPN2, ORC3, CDC37, PPM1J, BLOC1S3, TMX1, OR2B6, CSPG4, ATRIP, PPP2R2A, LARP4, C8orf74, C16orf86, SEMA5B, SLC52A1, CTU2,
DISP2, PRRT4, NIPA1, SPMIP4, UNC13D, GNPAT, HPCAL4, G0S2, CD52, SHBG, CCDC194, ZNF780A, BOP1, SNRPN, PCDH7, PLPPR2, CYB5B, RSRC2, DLG4, TMEM191C, CIMAP1D, MNT, SAMD14, CRACD, GPR180,
EPHB6, PRKAG2, IFNGR1, SLC33A1, FOXP4, PLEKHM1

Decreased expression (91):
- ABCG5 (ATP binding cassette subfamily G member 5)
- GC (GC vitamin D binding protein)
- ABO (ABO, alpha 1-3-N-acetylgalactosaminyltransferase and alpha 1-3-galactosyltransferase)
- ZNF688 (zinc finger protein 688)
- CPO (carboxypeptidase O)
- ESR1 (estrogen receptor 1)
- ZNF25 (zinc finger protein 25)
- CHAD (chondroadherin)
- FAM168A (family with sequence similarity 168 member A)
- WNK4 (WNK lysine deficient protein kinase 4)
- GALP (galanin like peptide)
- FXYD2 (FXYD domain containing ion transport regulator 2)
- GAD1 (glutamate decarboxylase 1)
- RPS21-DT (RPS21 divergent transcript)
- CD160 (CD160 molecule)
- RASA4B (RAS p21 protein activator 4B)
- OR6A2 (olfactory receptor family 6 subfamily A member 2)
- FSCN3 (fascin actin-bundling protein 3)
- EIF3CL (eukaryotic translation initiation factor 3 subunit C like)
- GABRR1 (gamma-aminobutyric acid type A receptor subunit rho1)
- KCTD21 (potassium channel tetramerization domain containing 21)
- PCSK1 (proprotein convertase subtilisin/kexin type 1)
- SPATA16 (spermatogenesis associated 16)
- ZEB2 (zinc finger E-box binding homeobox 2)
- PEX11G (peroxisomal biogenesis factor 11 gamma)
- LOC122539214 (Zinc finger protein LOC122539214)
- CRISPLD2 (cysteine rich secretory protein LCCL domain containing 2)
- TAS1R1 (taste 1 receptor member 1)
- KLK4 (kallikrein related peptidase 4)
- OSCAR (osteoclast associated Ig-like receptor)
- P2RY11 (purinergic receptor P2Y11)
- ZNF142 (zinc finger protein 142)
- FCHO1 (FCH and mu domain containing endocytic adaptor 1)
- NACC1 (nucleus accumbens associated 1)
- SMOC1 (SPARC related modular calcium binding 1)
- SOX6 (SRY-box transcription factor 6)
- ZNF566 (zinc finger protein 566)
- STAT1 (signal transducer and activator of transcription 1)
- NGEF (neuronal guanine nucleotide exchange factor)
- TMEM186 (transmembrane protein 186)
- EBPL (EBP like)
- HNRNPC (heterogeneous nuclear ribonucleoprotein C)
- FPGS (folylpolyglutamate synthase)
- CDK20 (cyclin dependent kinase 20)
- FKBP2 (FKBP prolyl isomerase 2)
- CD37 (CD37 molecule)
- TCIRG1 (T cell immune regulator 1, ATPase H+ transporting V0 subunit a3)
- TMEM240 (transmembrane protein 240)
- SYT15B (synaptotagmin 15B)
- ARHGAP9 (Rho GTPase activating protein 9)
- CXCL17 (C-X-C motif chemokine ligand 17)
- LYPD1 (LY6/PLAUR domain containing 1)
- UBE3A (ubiquitin protein ligase E3A)
- TVP23B (trans-golgi network vesicle protein 23 homolog B)
- MPZ (myelin protein zero)
- XKR9 (XK related 9)
- RUMY1 (regulator of UNG2 and MKLN1 interacting yippee protein 1)
- SPTBN4 (spectrin beta, non-erythrocytic 4)
- CHST2 (carbohydrate sulfotransferase 2)
- MAGED2 (MAGE family member D2)
- MAGOH (mago homolog, exon junction complex subunit)
- TMEM127 (transmembrane protein 127)
- RAB19 (RAB19, member RAS oncogene family)
- PKP4 (plakophilin 4)
- IL17RD (interleukin 17 receptor D)
- LRRC27 (leucine rich repeat containing 27)
- SGPP1 (sphingosine-1-phosphate phosphatase 1)
- GDAP2 (ganglioside induced differentiation associated protein 2)
- TCAF1 (TRPM8 channel associated factor 1)
- ZNF233 (zinc finger protein 233)
- NEK8 (NIMA related kinase 8)
- EIF3E (eukaryotic translation initiation factor 3 subunit E)
- JPH2 (junctophilin 2)
- PLA2G4A (phospholipase A2 group IVA)
- NBEAL2 (neurobeachin like 2)
- FBXO17 (F-box protein 17)
- PHB2 (prohibitin 2)
- SLC25A28 (solute carrier family 25 member 28)
- DEGS1 (delta 4-desaturase, sphingolipid 1)
- RFXAP (regulatory factor X associated protein)
- SLX9 (SLX9 ribosome biogenesis factor)
- DCAF12 (DDB1 and CUL4 associated factor 12)
- PRELID3B (PRELI domain containing 3B)
- ZFP37 (ZFP37 zinc finger protein)
- RSRP1 (arginine and serine rich protein 1)
- EPHX1 (epoxide hydrolase 1)
- ZNF230 (zinc finger protein 230)
- LLGL2 (LLGL scribble cell polarity complex component 2)
- GLYATL1 (glycine-N-acyltransferase like 1)
- RBM7 (RNA binding motif protein 7)
- SLC22A3 (solute carrier family 22 member 3)

Set: DPPA5
developmental pluripotency associated 5 (NCBI Entrez Gene Database, 340168)
